Gene set: Quinestrol_NCI-H23
Species: Homo sapiens
Database: Harmonizome dataset Tahoe Therapeutics Tahoe 100M Perturbation Atlas
Description: Quinestrol perturbation in NCI-H23 cell line (Tahoe Therapeutics)
Set type: drug perturbation
Association: gene-drug perturbation associations by differential expression of gene following drug perturbation
Measurement: gene expression by RNA-seq

Increased expression (100):
- HERC4 (HECT and RLD domain containing E3 ubiquitin protein ligase 4)
- YBX3 (Y-box binding protein 3)
- INTS6 (integrator complex subunit 6)
- MCL1 (MCL1 apoptosis regulator, BCL2 family member)
- HNRNPA2B1 (heterogeneous nuclear ribonucleoprotein A2/B1)
- ELL2 (elongation factor for RNA polymerase II 2)
- HOMER1 (homer scaffold protein 1)
- PPP6R3 (protein phosphatase 6 regulatory subunit 3)
- HIVEP2 (HIVEP zinc finger 2)
- ZSWIM6 (zinc finger SWIM-type containing 6)
- NFAT5 (nuclear factor of activated T cells 5)
- EIF4G3 (eukaryotic translation initiation factor 4 gamma 3)
- SFPQ (splicing factor proline and glutamine rich)
- WSB1 (WD repeat and SOCS box containing 1)
- TRA2A (transformer 2 alpha homolog)
- SPRED2 (sprouty related EVH1 domain containing 2)
- RAB7A (RAB7A, member RAS oncogene family)
- VCL (vinculin)
- PDE4D (phosphodiesterase 4D)
- KPNA4 (karyopherin subunit alpha 4)
- PDLIM5 (PDZ and LIM domain 5)
- SND1 (staphylococcal nuclease and tudor domain containing 1)
- VMP1 (vacuole membrane protein 1)
- GFPT1 (glutamine--fructose-6-phosphate transaminase 1)
- ZFAND3 (zinc finger AN1-type containing 3)
- NABP1 (nucleic acid binding protein 1)
- RBM39 (RNA binding motif protein 39)
- STK4 (serine/threonine kinase 4)
- MDGA2 (MAM domain containing glycosylphosphatidylinositol anchor 2)
- JMJD1C (jumonji domain containing 1C)
- UBE2H (ubiquitin conjugating enzyme E2 H)
- DSCAM (DS cell adhesion molecule)
- ATP1B3 (ATPase Na+/K+ transporting subunit beta 3)
- FBXO11 (F-box protein 11)
- SPAG9 (sperm associated antigen 9)
- ZCCHC7 (zinc finger CCHC-type containing 7)
- ADIPOR2 (adiponectin receptor 2)
- NIPBL (NIPBL cohesin loading factor)
- CCNL1 (cyclin L1)
- SNAP25 (synaptosome associated protein 25)
- DNAJA1 (DnaJ heat shock protein family (Hsp40) member A1)
- COPA (coat protein complex I subunit alpha)
- ARIH1 (ariadne RBR E3 ubiquitin protein ligase 1)
- AEBP2 (AE binding protein 2)
- PTPRN2 (protein tyrosine phosphatase receptor type N2)
- SLC38A2 (solute carrier family 38 member 2)
- SETD5 (SET domain containing 5)
- SMG1 (SMG1 nonsense mediated mRNA decay associated PI3K related kinase)
- CNOT1 (CCR4-NOT transcription complex subunit 1)
- FMNL2 (formin like 2)
- USP34 (ubiquitin specific peptidase 34)
- PUM2 (pumilio RNA binding family member 2)
- USP9X (ubiquitin specific peptidase 9 X-linked)
- TIPARP (TCDD inducible poly(ADP-ribose) polymerase)
- REL (REL proto-oncogene, NF-kB subunit)
- UMAD1 (UBAP1-MVB12-associated (UMA) domain containing 1)
- ATF6 (activating transcription factor 6)
- GBE1 (1,4-alpha-glucan branching enzyme 1)
- DOCK5 (dedicator of cytokinesis 5)
- CPNE1 (copine 1)
- N4BP2L2 (NEDD4 binding protein 2 like 2)
- ESYT2 (extended synaptotagmin 2)
- CTNND1 (catenin delta 1)
- SMURF2 (SMAD specific E3 ubiquitin protein ligase 2)
- ITGB1 (integrin subunit beta 1)
- MACF1 (microtubule actin crosslinking factor 1)
- STAU1 (staufen double-stranded RNA binding protein 1)
- ZFC3H1 (zinc finger C3H1-type containing)
- HNRNPH1 (heterogeneous nuclear ribonucleoprotein H1)
- CUL3 (cullin 3)
- CTTN (cortactin)
- SETX (senataxin)
- SLC4A7 (solute carrier family 4 member 7)
- EXOC6B (exocyst complex component 6B)
- RABGEF1 (RAB guanine nucleotide exchange factor 1)
- WWOX (WW domain containing oxidoreductase)
- WWTR1 (WW domain containing transcription regulator 1)
- SEC31A (SEC31 homolog A, COPII component)
- CAMTA1 (calmodulin binding transcription activator 1)
- MED13 (mediator complex subunit 13)
- AKAP9 (A-kinase anchoring protein 9)
- NDEL1 (nudE neurodevelopment protein 1 like 1)
- CHCHD3 (coiled-coil-helix-coiled-coil-helix domain containing 3)
- HSP90B1 (heat shock protein 90 beta family member 1)
- PRELID2 (PRELI domain containing 2)
- CAPRIN2 (caprin family member 2)
- MCTP1 (multiple C2 and transmembrane domain containing 1)
- SPTAN1 (spectrin alpha, non-erythrocytic 1)
- SCFD1 (sec1 family domain containing 1)
- DDIT3 (DNA damage inducible transcript 3)
- STAT3 (signal transducer and activator of transcription 3)
- RAB1A (RAB1A, member RAS oncogene family)
- SEMA3C (semaphorin 3C)
- CTNNA1 (catenin alpha 1)
- DNAJB6 (DnaJ heat shock protein family (Hsp40) member B6)
- BRD2 (bromodomain containing 2)
- HNRNPC (heterogeneous nuclear ribonucleoprotein C)
- SLC2A3 (solute carrier family 2 member 3)
- TPT1 (tumor protein, translationally-controlled 1)
- PCMTD2 (protein-L-isoaspartate (D-aspartate) O-methyltransferase domain containing 2)

Decreased expression (100):
- GAPDH (glyceraldehyde-3-phosphate dehydrogenase)
- PTMA (prothymosin alpha)
- TMSB10 (thymosin beta 10)
- TPI1 (triosephosphate isomerase 1)
- AKAP12 (A-kinase anchoring protein 12)
- TFPI2 (tissue factor pathway inhibitor 2)
- EGR1 (early growth response 1)
- TXNRD1 (thioredoxin reductase 1)
- POTEF (POTE ankyrin domain family member F)
- VIM (vimentin)
- HSP90AB1 (heat shock protein 90 alpha family class B member 1)
- ACTG1 (actin gamma 1)
- PKM (pyruvate kinase M1/2)
- SBF2 (SET binding factor 2)
- RAD51B (RAD51 paralog B)
- MKI67 (marker of proliferation Ki-67)
- NCAPD2 (non-SMC condensin I complex subunit D2)
- CCND2 (cyclin D2)
- BSG (basigin (Ok blood group))
- ATP5F1B (ATP synthase F1 subunit beta)
- CENPF (centromere protein F)
- BASP1 (brain abundant membrane attached signal protein 1)
- CCND1 (cyclin D1)
- SINHCAF (SIN3-HDAC complex associated factor)
- LRRFIP1 (LRR binding FLII interacting protein 1)
- KTN1 (kinectin 1)
- RPL35A (ribosomal protein L35a)
- HSPD1 (heat shock protein family D (Hsp60) member 1)
- RPS27 (ribosomal protein S27)
- KCNQ5 (potassium voltage-gated channel subfamily Q member 5)
- BBX (BBX high mobility group box domain containing)
- CCDC91 (coiled-coil domain containing 91)
- MT2A (metallothionein 2A)
- ZFR (zinc finger RNA binding protein)
- RPS21 (ribosomal protein S21)
- ZNF292 (zinc finger protein 292)
- MTHFD1L (methylenetetrahydrofolate dehydrogenase (NADP+ dependent) 1 like)
- RYR3 (ryanodine receptor 3)
- TLK1 (tousled like kinase 1)
- PFKP (phosphofructokinase, platelet)
- RPL37A (ribosomal protein L37a)
- LOC112694756 (uncharaterized LOC112694756)
- RPL26 (ribosomal protein L26)
- EFNA5 (ephrin A5)
- RPL34 (ribosomal protein L34)
- THSD4 (thrombospondin type 1 domain containing 4)
- YBX1 (Y-box binding protein 1)
- RPS24 (ribosomal protein S24)
- RPLP1 (ribosomal protein lateral stalk subunit P1)
- LDHB (lactate dehydrogenase B)
- TFDP2 (transcription factor Dp-2)
- RPS15 (ribosomal protein S15)
- RPL37 (ribosomal protein L37)
- ENO1 (enolase 1)
- PFN1 (profilin 1)
- MAP4 (microtubule associated protein 4)
- PGK1 (phosphoglycerate kinase 1)
- EEF2 (eukaryotic translation elongation factor 2)
- RPS6 (ribosomal protein S6)
- SRGAP1 (SLIT-ROBO Rho GTPase activating protein 1)
- PNPT1 (polyribonucleotide nucleotidyltransferase 1)
- DEK (DEK proto-oncogene)
- HMGA2 (high mobility group AT-hook 2)
- ANP32E (acidic nuclear phosphoprotein 32 family member E)
- CBX3 (chromobox 3)
- TUBB (tubulin beta class I)
- ENOSF1 (enolase superfamily member 1)
- EEF1G (eukaryotic translation elongation factor 1 gamma)
- PRPF40A (pre-mRNA processing factor 40A)
- HLA-B (major histocompatibility complex, class I, B)
- SMC4 (structural maintenance of chromosomes 4)
- CCT8 (chaperonin containing TCP1 subunit 8)
- POLR2A (RNA polymerase II subunit A)
- SRRM2 (serine/arginine repetitive matrix 2)
- BRWD1 (bromodomain and WD repeat domain containing 1)
- ZMYND8 (zinc finger MYND-type containing 8)
- DENND5B (DENN domain containing 5B)
- RPS3 (ribosomal protein S3)
- PTMS (parathymosin)
- PTK2 (protein tyrosine kinase 2)
- RPL4 (ribosomal protein L4)
- NUP155 (nucleoporin 155)
- S100A10 (S100 calcium binding protein A10)
- RPS8 (ribosomal protein S8)
- RPL12 (ribosomal protein L12)
- GATAD2B (GATA zinc finger domain containing 2B)
- H1-0 (H1.0 linker histone)
- RPL23 (ribosomal protein L23)
- RIMS2 (regulating synaptic membrane exocytosis 2)
- MAP3K14 (mitogen-activated protein kinase kinase kinase 14)
- PCNX1 (pecanex 1)
- MATR3 (matrin 3)
- SET (SET nuclear proto-oncogene)
- KIF18B (kinesin family member 18B)
- IGF2BP1 (insulin like growth factor 2 mRNA binding protein 1)
- TPM4 (tropomyosin 4)
- SLC8A1 (solute carrier family 8 member A1)
- TAGLN2 (transgelin 2)
- RPL36 (ribosomal protein L36)
- NCOR1 (nuclear receptor corepressor 1)
